Organism: Mus musculus
Source: BioGRID ORCS
Library: Brie (mouse) (CRISPRn, knockout, Cas9)
Format: Pool, phenotype screen
Genes scored: 19674
Analysis: MaGeCK
Hit criterion: Score.1 (p-Value) < 0.1
Study: Pusapati GV (2017), PMID 29290584

Hits (2383):
Ptch1, Sufu, Megf8, Ccm2, Stk11, Yme1l1, Sae1, Mosmo, Uba2, Fbxw11, Mgrn1, Pias1, Wdr26, Mau2, Ubtf, Gnas, Tlnrd1, Ebf1, Tfap4, H2ac8, Pdcd10, Phip, Med12, Surf4, Med13,
Ypel5, Tlk2, Gspt1, Cd79b, Tsc1, Eme1, Med24, Bcor, Oxa1l, Ywhaz, Usp3, Tfg, Ywhae, Ddx11, Btaf1, Socs3, Nrbp2, Csnk2a1, Krit1, Gad2, Pnp, Cd200, Eif3j1, Lmo4, Stradb,
Drg1, Dr1, 3110009E18Rik, Alg5, Afmid, Emc1, Ppp1r10, Prr29, Zbtb39, Hid1, F2rl3, Chchd4, Stx4a, Trim55, Atp2b1, Timm44, Rbm15, Med16, Cts3, Ppp1r14d, Rsad1, Krtap4-26, Btc, Vmn1r195, Cd300ld4,
Nfib, Tmem97, Nfix, Grpel1, Slc38a11, Phf6, Yes1, Coq6, Meikin, Tgif1, Ankub1, Gskip, Romo1, Large1, Srpx, Exog, Zmiz2, Nsd3, Nmnat1, Itln1, Lrrc59, H2ac4, Senp1, Fads6, Rundc3a,
Atp5f1b, Gsdmc, Krt26, Foxn4, Nr1d1, Wdr43, I830077J02Rik, Atad3a, Or5m5, Krt14, Chct1, Nars2, Ggnbp2, Vamp5, Lif, Gm14393, Dnajc2, Tbc1d31, Gid8, Sucnr1, Pgam2, Iars2, Lce3d, Cggbp1, Atp6v1f,
Or4g16, Prpf8, Pik3c2a, Creb3l3, Eif3k, Mepce, Esp8, Or12e1, Gmeb2, Heatr9, Usp54, Sftpd, Pwwp3a, Sec23a, Rps19, Hrob, Ppp1r9b, Tprg1, Ap1m1, Alg3, Tk1, Sumo2, Il20ra, Tmprss11d, Rbms2,
Gclm, Hoxc9, Cacna1b, Rab6a, Ppia, Cetn3, Angptl4, 1700056E22Rik, Gfer, Chd2, Ppp1r1b, Snrpa1, Ost4, Trem2, Cramp1, Atxn7l3, Wap, Mrpl4, Taco1, Tyk2, Zfp459, Pigm, Mreg, Erlec1, Tcp1,
Ccdc86, Ugt2a2, Or6c5c, Gm20867, Ndst1, Fbxw9, Armc5, Ulk4, Dolpp1, Or8b9, Tmem147, Sfi1, Memo1, Tnrc18, Heatr1, Taf7l, Bmpr1a, Vmn1r42, Tamm41, Stox2, Hoxa3, Prl2c1, Kif7, Rgs9, Nbas,
Iars1, Vmn2r70, 4930550C14Rik, Uhrf2, Inpp5k, Hoxa11, Sdk2, Pfn1, 9130008F23Rik, Prl2c2, Serpinb5, Irx1, Ube2h, Hmbs, Pgs1, Crhr1, Cirbp, Spmip7, Mrpl57, Timm13, Usp20, Vmn2r13, Crtap, Cdx2, Hdac11,
Itga2b, Rhov, Hbs1l, Ankrd17, Igfbp3, Fdps, Mospd1, Ubxn8, Atp6v0a1, Mup1, Osr1, Pou4f3, Prok2, Atg10, Crb2, Sh2d4a, Or5b112, Cdc42, Sik2, Rbp1, Ryk, Ino80, Amigo1, Ceacam12, Cpsf6,
Epn3, Ube3a, Shisal2b, Emilin1, Adap2, Cnih2, Csmd1, Sult1b1, Fsaf1, Ern1, Ifna9, Snx16, Ripply1, Vmn1r28, Pde1b, Mettl21e, Dnajc14, Jtb, Gm3558, Higd1a, Nkapd1, Tbc1d10a, Slc6a4, Srd5a3, Ddit4,
Or7g33, Kctd5, Drap1, Snhg11, Mrpl12, Nutf2, Syngr4, Gsk3b, Efna1, Gpr156, Atg16l2, Uqcc6, Stra6, Morc1, Erbin, Naa20, Mfn1, Ppp3cb, Itgax, Col6a4, Coq4, Wfdc11, L3mbtl4, Ddx25, Socs6,
Zfp420, Nol7, Rdx, Etf1, Pdlim4, Mtx2, Or5ak4, Vmn1r139, Mark2, Tas2r136, Try10, Pam16, Zfp729b, Ube2i, Fos, Lat2, Vmn2r31, Vmn2r55, Kri1, Rbmxl1, Dusp16, Zfp692, C1qtnf7, Or2y10, Tceanc2,
Ghitm, Basp1, Haus1, Mxra7, Tbc1d23, Hoxb1, Lancl1, Dmrtc2, Etfdh, Il13ra1, Or5m8, Nat8, G6pc1, Pak2, Rfpl4b, Zfp879, Smarca5, Dkkl1, Rsu1, Prkch, Blmh, Smok3b, Cryl1, Krtap31-2, Rad17,
Palld, Ythdc1, Grin2c, Fam3a, Adra1b, Mrgprg, Nme2, Maz, Rasd2, Scarf1, Dhrs7b, Or5w16, Ccdc125, Atxn3, Serpinb9e, Shroom3, Psg26, Plscr5, H1f9, Or9i2, Gdf5, Ralgapb, Sgf29, Agbl3, Krtap9-20,
Esrrg, Rsph3a, Spata9, Gzmk, Mrpl30, Hes6, Krtap3-2, Jcad, Rnd3, Henmt1, St6galnac2, Hira, Nmu, Garin3, Rnf14, Zfp750, Nudt4, Gh, Slc22a4, Pkp4, Rnh1, Fam78b, Prp2, Creb1, Hps3,
Gjd2, Nipbl, Gm4871, Or1j18, Notch2, Ccdc179, Nlrp9c, Lrit3, Hspa9, Exoc1, Ifi203, Epha8, Dnajb11, Coch, Unc93b1, Eif5a2, Runx1, Pcyt1a, Prkca, Il10ra, Stard3, Fgf4, Trp53bp2, Or3a1b, Rap2a,
Lrrc56, Cmip, Ccnl1, Apoa4, Selenos, Cd320, Fnta, Plxnc1, Ace3, Tifa, Cntnap4, Ppp5c, Or2y1g, Niban1, Marchf10, Cetn2, Vmn1r128, Smg9, Bmp10, Cym, Kcna6, Tada2b, Krtap4-25, Siva1, Wwp1,
Mtx3, Unc93a, Ebi3, Gpx8, Csnk2b, Cd300ld, Myod1, Gdf2, Map2k6, Neo1, Arrdc2, Or2ag13, Rasgrp1, Dhrs7, Catsperd, Or51f1d, Rnf126, Glrx2, Bri3bp, Dydc1, Myocd, Tmt1a3, Mtfr1, Klk1b8, Washc4,
Panx3, Dpm1, Dnmt3b, Klf3, Or13a28, Bnip3l, Mrpl38, Ddx43, Epm2a, Oosp3, Ssty1, Rad54b, Obox7, Cyp4a12a, Erln, Nup98, Fam171a2, Slc5a1, Tent5c, Hspb1, Tcp11l1, Glmp, Or10ag2, Dusp23, Acbd5,
Tgtp2, Shroom2, Fabp3, Dpm2, Cdk5rap3, Meioc, Mrpl45, Rgp1, Rad51d, Snx22, Vmn1r242, Asb7, Zkscan6, Krtap4-8, Mpp3, Zfp385c, Eef2k, Lrguk, Scara3, Or6c207, Bcorl1, Krt5, Sim1, Xpnpep2, Lcn5,
Vegfd, Hemgn, Rxfp1, Chdh, Krt76, Cdk13, Col23a1, Tspan9, Lgals7, Myadml2, Eny2, Klf7, Cplx1, Rps19bp1, H2ac22, Ptdss2, Chd8, Fabp5, Sumf1, Ms4a4b, Sf1, Kcnh6, Spsb1, Cldn24, Cyren,
Foxn1, Uevld, Rnps1, Dsg2, Hspb9, Dnaaf10, Gabrg3, Tmco1, Gjc2, Rnf167, Limd2, Or13a24, Magee1, Csgalnact2, Gem, Pcdh18, Or6z3, Maml1, Suv39h1, Pbx4, Gm20604, Psma3, Chrnb1, H2bc13, Ankef1,
Ubald2, Cacul1, Alg8, Moxd1, Ces3a, Amy2a3, Gm5458, Or5w1b, Palmd, Gm14744, Fras1, Hopx, H3c13, Dido1, Pglyrp3, Or9g3, Zfyve28, Ddhd1, Gast, Plek2, Acap3, Pld4, Slc44a3, Zfp39, Usp2,
Calm4, Col14a1, Tmem174, Stam, Or5d18, Mettl2, Cimip3, Jun, Mmut, Npc1l1, Mycbpap, Enpep, Tmem203, Shc1, Klf15, Uso1, Gsap, Klb, Apbb2, Naa25, Or1e1c, Pigv, Kcnh4, Pde6h, Nop14,
Grm6, Cldnd2, Or1j21, Cltc, Zfp456, Mrpl22, Tmem45b, Gria4, Mtrf1l, Afg3l2, Brat1, Lce6a, Myom3, Gsk3a, Bmerb1, Apex1, Arsg, Trim80, Rrad, Vmn1r52, Tnk1, Mycl, Cenpm, Misp, Actrt1,
Or2t49, Scg3, Tars3, Zfp616, Pamr1, Tnfrsf4, Vangl2, Timm8a1, Gpat4, Arg2, Tiam1, Scoc, Amigo3, Ifi208, Esrp1, Pp2d1, Sema4d, Or5p76, Amy2a4, Itprid1, Ptgfr, Aifm1, Vkorc1l1, Hsd17b13, Trpm5,
Or51ai2, Sinhcaf, Cd300ld5, Hsdl2, Crb1, Fzd4, Hsd3b7, Pcmtd2, Nudt14, Ppp1r27, Zbed6, Mterf3, Mov10, Sh3rf2, Ces2f, Stx6, Hmgb3, Mzf1, Dhx29, D1Pas1, Rabgef1, Foxj1, H2al1m, Dpagt1, Ampd2,
Rasl10a, Sirpb1b, Slc25a44, Chac2, Ifnar2, Clec1b, Cenpn, Adck5, 2810021J22Rik, Rnf4, Cnpy1, Gosr2, Ifitm6, Ang5, Oosp1, H3c7, Ccar2, Defa32, Or52ad1, Pef1, Osmr, Fbxl21, Ell, H1f4, Ptpru,
Zbtb45, Tmem64, Gnaq, Ap2m1, Apc, Eng, Kcne1, Oas2, Utp25, Phkg2, Naf1, Prss22, Trit1, Ndst2, Mrps18a, Rest, Sun3, Unc79, Zkscan3, Rab3il1, Prl3c1, Trim35, Eif2a, Paxx, Cdc42bpb,
Cd300lg, Vmn1r77, Or5ak20, Tfip11, Slc9c1, Pcbp2, Ptrh2, Gtf3c6, Csf1r, Tpd52l1, P4hb, Serpina3k, Clock, Grk4, Ercc6l, Clcn4, Atxn2, Or4x18, Vmn1r148, Cdc42se1, Or5k15, Akap9, Sdhaf4, Tmprss15, Tpp1,
Gpr179, Nt5dc1, Ywhah, Tmem74, Obox3, Prxl2c, Cga, Fbxw10, Zscan4d, Zfp329, Spire1, L3mbtl2, Abhd10, Cd244a, Ddx1, Tet2, Nos2, Scamp2, Accsl, D17H6S53E, Sertad4, Vax1, Mbd1, Gna11, Pnmt,
Rreb1, Glt28d2, Eif3l, Ctsz, 4930567H17Rik, Msantd5f8, Caprin1, Cyp21a1, Dpp10, Myo15a, Ikzf3, Cd300ld3, Pcolce2, Rev1, Pramel34, Zdhhc20, Astn1, Gpr4, Drd4, Mtif2, 1700020N15Rik, Akr1c14, Ccdc169, Or2y16, Frg1,
Hbq1a, Sf3b1, Snx4, Cenpx, Atad1, Slc25a40, Sox9, Plpp7, Pcdha6, S100a8, Myh14, Or11a4, Lce1c, Phb2, Pex11b, Map1lc3a, Gab3, Myl6b, Slc15a2, Ankrd60, G0s2, Or52n5, Mapk4, Ggt5, Ca5b,
Or52b2, Wdr89, Prl3d3, Ccdc182, Plekho2, Or2y1f, Emc4, Ipcef1, Reln, Zfp2, Or1e34, Or13ae2, Kctd11, Fndc3c1, Lrrc52, Ccdc71, Oasl2, Ssh3, Edf1, Bckdha, Fgfr4, Hpgds, Zfp169, Chd1, D5Ertd579e,
Ppil2, Prcd, Fgd1, Sertad2, Cstdc1, 1700029H14Rik, Vmn2r28, Rhox2d, Gabra6, Or6d15, Or10al3, Rere, Smug1, Mpl, Twsg1, Dnajc27, Apold1, Hint3, Senp3, Mgat5, Fbxl4, Acoxl, Ccdc107, Tsc22d4, Mrps35,
Or4f14, Olig2, Trpv2, Ube2z, Mxd3, H2ac18, Atxn7, Abcf3, Zc3hav1l, Casc3, Dnajb4, Epn2, Ucma, Ly6g6d, Rnf135, Taar7d, Appbp2, Gstm1, Ggt1, Krtap10-4, Rad51ap2, Or4n4b, Thsd7a, Isca2, Lactbl1,
Itprip, Or8b46, Tmc2, Ckmt2, Epc1, Tll2, Serpinb3c, Mgmt, Nme1, Ccer1, Adipor1, Zmym3, Slc6a11, Tead3, Ttc39c, Cox6a2, Eif4ebp2, Fbxw5, Edc4, Vmn1r82, Zfp458, Amn1, S100a6, Prpf4b, Dpysl3,
Gmcl1, Myef2, Mrpl9, Trap1, Slc39a14, Fkbp1b, Smtn, Rara, Aarsd1, Krtap4-20, Prep, Cd99l2, H3c15, 1810065E05Rik, Ndufb2, Galnt12, Podnl1, Dct, Spata24, Or2t48, Mettl14, Mpped2, Vmn1r177, Samd14, Osgep,
Asb12, Abhd3, Scmh1, Stard4, Slc66a1, Pkn1, Psme3, Dus4l, Wfdc9, Syt4, Ido1, Clpb, Aanat, Lars2, Akr1c6, Nras, Ndufb7, Spata31d1b, Il7, Zpld1, Ift172, Cd3e, Col11a1, Tead2, Tyr,
Mocs3, Rdh11, Or4c127, 2200002D01Rik, Or4f4b, Sema3f, Aadacl4, Ccnc, Atp5mc1, Irf1, B4galt1, Stk33, Ccr3, Uts2b, Pald1, Serpinb9d, Pnpt1, Clec4a1, Sgms1, Zfp382, Acr, Timcc, Zc3h4, Or5b102, Or2f1,
Masp1, Vamp1, Psme1, Or2t26, Aaas, Tufm, Grb7, AW146154, Fgf23, Or5b104, Rtn4ip1, Cyp2j11, Gba1, Wbp1, Srd5a2, Ubtd2, Cep290, Phlda2, Garre1, Gpr137, Gfod1, Coa4, Pigu, Qrsl1, Maea,
Rft1, Ms4a6c, Alx3, Upk2, Septin6, Nt5c3b, Trhde, Trex1, Col25a1, Slc16a2, Hnmt, Fev, Aox4, Tnfaip3, Nin, Gbgt1, Klf6, Ppid, Kif2b, Sass6, Acot10, Jarid2, Supt3, Gna13, Mrpl37,
Tbc1d32, Mid2, 4933412E24Rik, Msantd5f3, Tbc1d7, Krtap2-22, Lrrc37, Pkn2, Or2d36, Cox7b, Smad4, Kntc1, Fbln7, 4921536K21Rik, Or1e21, Phb1, Pcdh17, Zbtb4, Abcg8, Ttc19, Wdr36, Or4d1, Fignl2, Or9g4, Rffl,
B4galt3, Arhgap33, Fam24a, Uimc1, Vmn2r79, Gm6121, Zfp780b, Or6c5, Syne4, Aktip, Acsl3, Rab1b, Mrpl51, Krtap21-1, Kcnd1, Prss48, Armcx5, Jmjd6, Or5d16, Paqr7, Bsx, Ugt2b5, Or8i2, Pold1, Or5d43,
Far2, Tmed11, Bsg, Or4c110, Tac2, Slfn1, Dock8, Umod, Ccdc88a, Or6b9, Or5g27, Vmn2r97, Mcm7, Fam76b, Ogfod2, Ifit3b, Ppm1j, Cyp1b1, Cd200l1, Sh3glb2, Omt2a, Atp5f1a, Acss1, Ca7, Nfic,
1700009N14Rik, Rab24, Msl1, Slfn3, Tex47, Ociad1, Cela1, Cisd3, Itga8, Ppt2, Pcdha10, Gpr25, Pex5, Clec10a, Kalrn, Zmynd11, Nrg2, Unk, Tmem132a, Fig4, Pusl1, Slc10a4-ps, Mcm8, Prmt2ip, Or6z6,
Usp38, Uba1, Stard10, Krt31, Rdh10, Uqcrq, Cmas, Zfp112, Spsb4, Arl5a, Clps, Tec, Or1e33, Nhlh1, Sacm1l, Jdp2, Arl15, Bzw1, Eda2r, Eya4, Glra2, Tprkb, Cldn34c4, Llgl2, Immt,
Mlst8, Fscn1, Reg1, Ctag2l2, Tnfaip8l1, Mppe1, Smg8, Drc11l, Wfdc18, Trmt10c, Tomm6, Mccc1, Perm1, Tlk1, Vps52, Dntt, Slc68a2, Mettl17, Actl6b, Ankrd9, Cdh11, Mrgpra2a, Or56b34, Marchf6, Ube2b,
Bcas3, Dnaja3, Psg27, Camk2g, Fasn, D030056L22Rik, Ampd3, Klrc3, Cyp2c40, Wdr81, Mrpl46, Pik3c2b, Txndc5, Btnl6, Kif20a, Ubp1, Tmt1a, Zdhhc1, Myh4, Or4q3, Galnt5, Scx, Atp5f1c, Mmrn1, Npw,
Ndufs8, Dgka, Pcdh1, Pde6b, Vps35, Mthfd2, Mrpl27, Atp11b, Khk, Slc2a6, Garin5b, Alg14, Mllt10, Teddm1a, Krtap13-21, Or4c3d, Vamp8, Or1j13, Slc15a3, Atp4b, Or5k1b, Pim1, Or2y11, Arhgap30, Ext2,
Ass1, Gml2, Or14a256, Dse, Cmbl, Trib3, Nup88, Setd7, Tbc1d13, Sar1a, Efr3a, Fignl1, Ulk2, Fam3c, Cox6b2, Ccdc198, Plcl2, Zcchc2, Tbc1d12, Vmn1r22, Npat, Atp13a3, Tmem213, Or5k16, Opa1,
Hes7, C1qtnf1, Pramel11, Slc41a2, Lrriq4, Mbd6, Pcnx2, Myo19, Ctsb, Ap3d1, Yaf2, Or2y8, Cfd, Xpa, Stx3, Cachd1, Akap6, Zmynd10, Lin7b, Gp1ba, Vmn2r38, Rarb, Or5ac24, Adh6a, Tfdp1,
Cpd, Acad9, Fes, Usp47, H4c11, Fyn, Cenpp, Kpna3, Fam120c, Septin7, Wee2, Rps6kc1, Pate3, Or5p4, Dkk2, Rfx2, Or4f57, Fbxo43, Rps27l, Emc6, Rnf11, Prss28, Uggt2, Slc28a3, Cldn23,
Otop1, Zfp410, Tmem243, Serinc5, Slc22a21, 4833420G17Rik, Krt20, Edn2, Nfe2l2, Rab2b, Ninj1, Fer1l4, Tex44, Myoc, Zbtb10, Ugdh, Wnt2, Ric8a, Map3k12, Psmb9, Slc35e4, Atpaf2, Serpina11, 2210016L21Rik, Slc12a8,
Gm14496, Pcsk1n, Anxa2, Septin9, Sycp3, Adck1, Trappc2, Gm5148, Aadacl4fm5, Lilrb4a, Kdm1a, Armcx6, Zbtb18, Fam177a2, Dynll2, Ipo8, Trim47, Acsf2, Pcsk6, Vmn2r14, Or52b3, Phka1, Glipr1l1, Or8k20, Marchf2,
Blnk, Tgfb1i1, Sox12, Heatr6, Matn1, Ube2e3, Trp53tg5, Or9s15, Or8b55, Rhox2b, Bcl9l, Vcf1, Ostc, Slc38a2, Cryba4, Jpt1, Kif26b, Mvb12b, Chd4, Gpalpp1, Slain1, Cyp3a41a, Vmn1r241, Ska1, Mettl28,
Ccser2, Tsc22d2, Pramel57, Pramel6, C130050O18Rik, Lce3f, Ehmt1, Pgbd1, Celsr1, Ugt2b35, Pinlyp, Dnaaf19, Lbh, Ccdc40, Fam20a, Efhd1, Gbp6, 1700018F24Rik, Nol10, Scand1, Tnnc1, Baat, Itga5, Ifi30, Ldlrad3,
Maf1, Atp10a, Dnaaf6, Krtcap3, Rab23, Lrrc58, Tbc1d8b, Usp1, Fancc, Ubxn1, Wiz, Efna4, Cpsf4l, Ldhal6b, Nhlrc4, Tspoap1, Lca5l, Tob1, Vmn1r170, Fcgrt, Stx17, Or4c10, Scgb3a1, Egfr, Tubg2,
Prpsap1, Dpy19l3, Ina, Nol6, Esco2, Vmn1r66, Or4f53, Paqr9, Harbi1, Itga2, Sbf1, Tmem88, Grk3, Mybl1, Cebpz, Scarb2, Galnt3, Zglp1, Gba2, Ppp6r2, Ppy, Pi4ka, Atp2b3, Alkbh3, Amer1,
Srpx2, Mmp15, Slc8a3, Plscr3, Fam241a, Pgghg, Sack1g, Krtap19-3, Ptpn2, H1f3, Il9r, Tuba4a, Hat1, Auh, Nxf7, Ercc6, Man2b1, Cyth2, Sox30, Riiad1, Rbm47, Plppr1, Hs6st3, Axin1, Vcf2,
Tbc1d15, Cyp2c66, Rmdn1, 4930503E14Rik, Xcr1, Klk1b9, Cenph, Rhobtb2, Ccdc24, Fbxw19, Oxtr, Tulp4, Bacc1, Muc21, Abcc2, Il27, Or8k30, Mybpc3, 1700024G13Rik, Ca9, Lrsam1, Krtap9-3, Clec5a, Prkar1a, Ceacam11,
Pgpep1, Prune1, Trpc4ap, Chil6, Rnf157, Mgp, Defb39, Btbd8, Elovl6, Fgfrl1, Isoc1, Slc41a3, Adck2, Aida, Rnaseh2b, Actc1, Zfp3, Afg3l1, Cxcl16, Cpn1, Dync1h1, Vsig10, H2-M10.6, Osbpl8, Enox2,
Ung, St13, Lce1i, Or10d4b, Dhrs1, Frk, Mlx, Krtap4-21, Rdh13, Zswim9, Borcs7, Or51a25, Eif2b3, Or2l5, Eif2s3x, Mc2r, Hbq1b, Lrrc43, Tceal8, Agmat, Or9i1b, Mier3, Or1ad1, Tomm22, Kmt2c,
Nisch, Rcvrn, Gm20747, Chrm5, Swi5, Or51aa2, Or9a7, Or10a3n, Adgrl2, Dynlt3, Pde1a, Rpl27, H2bc1, H2ax, Thap7, Pck1, 2310022B05Rik, Drd5, V1ra8, Tcf3, Sgo1, Shisa9, Supt16, Nup62, Pygl,
Or4b1c, Best3, Sigmar1, Slc36a3, 4930596D02Rik, H2ac19, Phpt1, C2cd5, Scd2, Tut4, Lce1b, Zkscan1, Cdc25c, Ttc23l, Or2y1d, Sp6, Pou4f2, Cotl1, Nlrp12, Ncs1, Sars2, Or4n4, Ccer2, Thg1l, Irx2,
Bcl11b, Zbtb49, Mup5, Nr6a1, Lcn3, Pspn, Nupr1, Pnpo, H2-T22, Dbnl, Ctrb1, Asb4, Parn, Garem1, Gtf3c1, Pafah1b2, Cxcl15, Abt1, Apom, Alg9, Yars2, Pitpna, Srfbp1, Syngr1, H13,
Wnt10b, Scart2, Tspyl3, Zdhhc9, 3425401B19Rik, Pabpc5, Lsm6, Myo1a, Sdc2, Itgb2, Tdrd7, Or1p1, Or6c1, Samd13, Polr1g, Krt8, Mlec, Or13a20, Or8k3b, Zfp358, Gm21379, Hook2, Fxyd1, Sack1d, Tbc1d24,
Aunip, Sms, Plekha4, Nfkbib, Hoxd13, Usp34, Ubl4a, Or52e2, Cgas, Adam15, Zg16, Zfp764l1, Dipk2b, Vmn1r14, Dolk, Ltap1, 1700088E04Rik, Casq2, Masp2, Or8k37, Or5aq7, Mbnl1, Kdelr2, Chst5, Trim72,
Mims1, Dnah9, Lonrf2, Fgf9, Smarcc1, Sema3d, Nkx2-1, Mttp, Hsd17b8, Cldn34b4, H1f1, Extl3, 4930564D02Rik, Dnali1, Gatad1, Ube2m, Fam168b, Mptx2, Grk1, Atosa, Defb4, Sap30l, Atg2b, Smarcal1, Rhox3c,
Rmnd5b, Cct5, Ubr5, Defb2, Plgrkt, Mrpl54, Thrap3, Serinc1, Or2a54, Acat2, Tmem44, Ybx1, Rbm33, Spint2, Tyrp1, Defb7, Jph2, Asf1a, Pea15a, Aasdhppt, Rhot1, Slc26a2, Zfp984, Or14c43, 4930486L24Rik,
Emg1, Nudt16, Sec22b, Ythdc2, Or6c206, Slc26a7, Adarb1, Adh1, Nme6, Tmem63c, Shank1, Rpl28, Or1e32, Tubal3, Obp2b, Chst12, Lrig1, Vmn1r171, Armc2, Atp5mg, Vrk3, Zfp865, Tanc2, Bloc1s4, Dnajb1,
Zfp316, Or2ag17, Lman1l, Or4l1, Prss21, Ufsp2, Actmap, Tmc8, Lce3c, 2810408A11Rik, Lzts3, Tom1l2, Map7, H2al1o, Tmem253, Wtap, Scgb2b3, Ano9, Kcnip3, Klk1b16, Tex12, Padi1, Or52ae7, Capza3, Alkbh1,
Serpinb9f, Fmnl1, Clstn3, Or10j7, Or4p19, Wdcp, Ldb1, Chfr, Slc51a, Hdac7, Slc2a13, Gm13277, Cyp4f17, Naa10, Tmppe, Slc9b2, Kat7, Wfdc16, Pcdh10, Tmed4, Sypl1, Obox6, Nagpa, St3gal3, Psip1,
Kctd2, Tcaim, Ccdc9, Ttll5, Or5an9, Or2d3, Pyroxd2, Or4f14d, Fmo6, Gimap9, Ssr4, Cd52, Abca6, Crxos, Slc9a3, Irag1, Rtp2, Htr7, Bmal2, Ddx52, Efcab9, Tfpi2, Trmt6, Cyp4f40, Speer4b,
Grxcr2, Socs4, Ptrh1, Nxt2, Or8b1b, 2900092C05Rik, Trim21, Creb3, Zar1l, Lrrc7, Tbc1d17, Myh11, Znhit3, Gm5935, Inha, Nrep, Sestd1, Nhsl2, Osbpl5, Ptk2, Gpatch2l, Cyp3a13, Foxp3, Ackr4, Or2aj5,
Adgra3, Clic4, Arhgap44, Cmtm3, Cyp4f14, Spock3, Tmem125, Fndc5, Kcnq3, Rin1, Wdr5, Virma, Gpkow, Vmn1r78, Dffb, Ryr1, Uprt, Sh2b3, Cts8, Aatk, Cacng4, Alpk2, Zfp91, Arhgap1, Neurog3,
Zfp873, E330034G19Rik, C7, Clhc1, Abhd2, Or6c8, Sult1c1, Chp2, Grid2, Or10d3, Tas2r110, Khnyn, Rspo1, Klhl35, 6430550D23Rik, Snapc4, Ccl26, Rnf130, Chodl, Zdhhc16, Gatb, Mcrip1, Gm5885, Mpv17, Dazl,
Alkbh2, Ifna13, Gm773, Or5ac16, Hmgcs1, Spout1, Msmo1, Nipal1, Iba57, Syt17, Pde8a, Hs6st1, Espn, H2aj, Alg13, Gnrhr, Mfsd6l, Or2y17, Slc23a2, A2m, Irx5, Bccip, Cse1l, Fhl4, Cul4a,
Lrrc72, Ascl3, Cyp2d40, Hecw1, Arhgef15, H4c2, Vmn1r206, Psd3, Ttc12, Isca1, Poglut2, Tcf15, Kif1b, Ccdc54, Cd151, Xtbd1, Epb41, Myo1g, Cope, Ogfrl1, Vmn1r1, Erbb4, Rangrf, Gal3st1, Dsc2,
Vmn1r205, Kdm3b, Or6c69, Klk13, Dnmt3l, Agpat2, Cryba1, Tdg, Pcdhgb7, Or7a38, Pin4, Sgca, Camk2a, Or5b113, Gsdmc4, Btbd35f7, Sox10, Pgr, Fam170b, Ogdh, Mplkip, Wfdc6b, Fbxo42, Cma2, 0610030E20Rik,
Ntn3, Arxes2, Kcnj12, Pafah1b3, Lck, Zfhx3, Vmn1r103, Ttc22, Adamts14, Or5aq1b, Tmem117, Prg4, Skint10, Efcab15, Taf7l2, Rad23a, Cyp4x1, Igfbp6, Zc3h12a, Gcnt7, Arhgef9, Nudt16l1, Dpysl2, Tpx2, Tfpi,
Mat1a, Erap1, Flt4, Or11g24, Chrna6, Irf9, Fam167a, Strada, Wdr37, Hddc3, Or11l3, Vmn2r46, Or8b40, Slc14a2, Tigd3, Ttyh2, Edil3, Hgsnat, Tmem121, Zpbp2, Siae, Kmt5b, Cyp3a25, Tuba1b, Mapt,
Xiap, Nat8f7, Or5b101, Or2ak5, Epcam, Dlgap3, Proser3, Mycbp2, Ep300, Foxred1, Lin9, Adipoq, Ube2e1, Zc3h15, Or5h18, Dimt1, Slc39a2, Grin3b, Pramel47, Prl3d1, Tram2, Chil3, Gprin1, Zfp938, Mdfi,
Cald1, Slc52a3, Cyp2g1, Klk1b1, Ankrd34b, B4galnt3, Fbln2, B3galnt2, Lpar6, Nat8f2, Prdx6, Mrpl23, H2-DMb2, Slc35b1, Foxi2, Ncbp3, Slc6a19, Rxra, Ptp4a1, Gm13275, Ttc41, Birc6, Crispld1, Wdr45, Gm10220,
Numb, Sirt5, Trmt11, Vmn1r235, Kcnj8, Acsbg1, Rnf17, Or8b42, Zfp740, Or5t18, Dek, Tpmt, Oprl1, Cyp51, Cldn17, Cps1, H2ab3, Or5b121, Vmn1r244, Bcam, Krtap9-22, Pcdhb19, Letm1, Dync1li1, Pitpnb,
Csf2rb, Ppp1r16a, Krtap5-2, Mrpl24, Tnrc6a, Or4k1, Cxxc4, Ndufa1, Ramac, Ipo4, Phospho1, Esp34, Csnk1e, Stx12, Mrgprf, Fdx1, Sec23b, Osbpl2, Bap1, Or5m9b, Sh2d1b2, Zfp644, H1f5, Or5h19, Adcy5,
Slit2, Cyba, Kif24, Tpst1, Angptl1, Golim4, Necap1, Ncoa5, Or5p80, Cybc1, Pigw, Tmem94, Col6a3, Epgn, Sdhb, Or4k38, Macroh2a1, Fam151a, Rpusd3, Ptprs, Cyp2c29, Sbpl, Ceacam10, Catsper2, Ccdc136,
Lamp1, Ctbp2, Jade2, Lig3, Mrps16, Bcas1, Arrb1, Inhbe, Pcdhga6, Tert, Cfap36, Ang, Bltp2, Rbx1, Cept1, Kif16b, Slc25a54, 2310057M21Rik, Phf23, Kng2, Adamts20, Hspbap1, Rnf181, Slitrk4, Ripor1,
Sertad3, Scpep1, Jak1, Wdr11, Heatr3, Slc6a20a, Drc10, Dennd10, Zbtb26, Junb, Cubn, Crmp1, Sptlc1, Or5ar1, Ppp2r5d, Gpc4, Tcap, Hoga1, Zfp965, Haus5, Klk4, Gbp2b, Gpr142, Dusp3, Cog8,
Gstt4, Gnb1l, Or13a21, Krt17, Tlcd1, Litaf, Csrp3, Slc25a19, Ect2, Jkampl, Hmx2, Homer2, Ear14, Oxsm, Nsmaf, Fam216b, Tsga8, Abcg3, Arhgef37, Eps8l3, Trim65, Cytip, Mt2, Itgb1, Hap1,
Vmn2r91, Nit1, Calcb, Trmu, Treml6, Stxbp3, Fam163b, Klra4, Nbn, Klk15, Prrt2, Tesmin, Ptprq, Vps13c, Srrm4, Pde3a, Gm10665, Krtap4-7, Cers3, Foxd3, Prr13, Cyb5a, Prmt7, Rundc1, Emc3,
Ppip5k1, Zc4h2, Upf3b, Gja5, Hao1, Nefh, Tor1aip2, Tbpl1, Pirt, Serpinc1, Or2y1, Gja4, Mical3, Vmn2r113, Dpp6, Ythdf3, Slc7a15, Hbp1, Lrrn3, Rhod, Mroh9, Cep95, Ugt3a1, Rbbp6, Ginm1,
Mymx, Kctd7, Tsg101, Ncoa6, Sycp1, Tas2r119, Slc50a1, Mctp2, Agap1, Muc5b, Ldc1, Gpr63, Trip13, Cd79a, Spindoc, Coq2, Or6y1, Ucp3, Slco6c1, Mfap3, Mrrf, Zbtb2, Abca5, Mroh1, Zfp820,
Epm2aip1, Lalba, Alk, Or1f19, Cacng8, Itgb8, Myoz2, Col8a2, Smc4, Rnf7, Bicdl1, Arhgef7, Corin, C2cd4d, Eml4, Mrpl13, Albfm1, Spg21, Vmn1r196, Aldoc, Gimap8, Rps8, BC051019, Avpr2, Cldn15,
Gm10408, Rpf2, Cask, Ppp1r1c, Tlx1, H2bc7, Paip2, Pvalb

Screen: Negative regulators of sonic hedgehog signalling pathway in NIH 3T3, Sonic hedgehog protein (mouse) 25 nM
Screen for negative regulators of the Hedgehog signaling pathway
Cells: NIH 3T3 (Embryonic Fibroblast Cell Line)
Setup: Ligand Exposure, 24 Hours, Sonic hedgehog protein (mouse) 25 nM
Phenotype: regulation of signal transduction phenotype
